Gene list: BRD-K61440521
Species: Homo sapiens
Database: Harmonizome dataset LINCS L1000 CMAP Chemical Perturbation Consensus Signatures
Set type: small molecule perturbation
Association: gene-small molecule associations by differential expression of gene following small molecule perturbation
Measurement: gene expression by L1000 assay

Increased expression (232):
LRPAP1, DRAP1, EEF1A1, CTCF, ITSN1, DMRT1, C11orf24, SLC22A1, SND1, CRTC3, XRCC6, GADD45A, PRSS21, SF3B2, CPSF4, BLCAP, MPRIP, RPL23A, TNFAIP1, GNL1, BMP1, KIF21B, STIM1, RPL41, ARHGAP1,
CSNK2A2, MAP3K4, PABPC3, FAM168B, HTATSF1, CNMD, EEIG1, TMPRSS15, UBE4A, NENF, RPS18, DHRS1, IGFBP1, RING1, CTIF, DHX9, PYCR1, MAU2, EHD1, SNRNP70, RPL37A, DST, MFN2, RAPGEF2, SUN2,
LRAT, KIF2C, CHST3, CLCC1, SNRNP200, CDK12, CRISP2, TXLNA, CFL1, FURIN, ST3GAL1, KIF3B, KIF3C, CPA1, PITRM1, SYNE2, GBP2, KDM5C, GOSR1, SLC11A2, HSP90AB1, ADAR, PTPN11, SOX13, TMCC2,
RGS13, ILF3, SLC16A2, NAP1L3, GRB14, MLEC, ADD2, PABPC4, HNRNPM, PGAP3, PDCD4, PRL, NDRG3, KIAA0930, CELP, STARD3, HGFAC, TRPS1, PRKCSH, KCTD7, ATP5F1A, ANP32B, EIF5B, DENND5B, SLC43A1,
GLG1, ESPL1, CORO2B, HNRNPA2B1, STK26, FKRP, NUCLEOLIN, THRA, PIM1, NUDC, HSP90B2P, SCMH1, COL2A1, CYTH1, B4GALT5, ATG2A, SERPIND1, WIPF2, UBXN2B, MYO7B, PARP1, NIN, CMTR1, IMPG1, RABGGTA,
ARFGAP2, LPIN2, PHLPP1, NAA60, PPIA, PTBP1, STK11, VPS13B, MAST2, IGHMBP2, PSEN2, PDGFRB, NR1I2, DKC1, SMG6, FBXO22, POLR2B, RPL32, CTSZ, JAK1, SLC16A4, PPP2R1B, TCEAL4, KRT14, PNN,
PGRMC2, GCGR, YBX1, NCOA1, CRY2, DAZL, CAMSAP1, RAB27B, CHRD, FBXO7, HNRNPDL, EML3, RNF31, PLCD1, IL17B, NBPF10, SEMG1, MYO1D, C2orf68, F2, NASP, RORB, USP47, GALE, LY6G6D,
DCTN1, CBR4, CSF2, SAMD9, NCAM1, SUSD6, CACFD1, CLSTN2, IQGAP1, GRB7, OTUD4, CT62, CHMP7, ZCCHC24, PFKFB3, UBA1, DHPS, SEMG2, DVL3, AFAP1, PLOD3, ARID3A, CERK, VGLL3, FLII,
TMPRSS6, LAMP1, BAHD1, SERPING1, GALNT10, DUSP2, MON1B, IMPDH2, MTMR3, HAS1, DHX16, DUSP4, MAPK1IP1L, ZBTB40, BAG6, LUC7L3, THPO, ESYT1, LIMS2, CTRL, PPFIA1, LPA, PTPRA, GOT2, USP53,
MCM3, ABCC2, TSSK1B, APC, MSL1, SRSF11, VPS54

Decreased expression (272):
VDAC1, SNRPF, RPS3A, CLEC1A, FCGR2B, RPS27A, RPS15A, PLGRKT, SYK, CD86, FGL2, TRIM48, RPA3, NDUFB1, HLA-DRA, PLA2G3, CYP19A1, ZBTB24, FOXN3-AS2, MRPL34, OCA2, METTL5, RANBP17, NDUFA1, AMOT,
HLA-DMB, MRPL40, MGST2, RAB32, RPL22, FCGR2A, TYRP1, FCGBP, NCF4, TAAR3P, MRPS16, UQCRQ, KRT2, TYROBP, HLA-DPA1, HSD17B11, LY86, COX7B, NDUFA7, CLEC4A, PHC3, MRPL58, NEUROD6, MMP12, NDUFA8,
FAABTP, LCE2B, LST1, CSF1R, FCER1A, HLA-DRB6, PYCARD, COMMD8, SULT1B1, ZNF362, MOXD1, ARL5A, GSTCD, MRPL17, CLEC7A, ENTPD1, ATOX1, CSRNP3, PPIC, MAOA, CYB5A, SIVA1, RNASE6, TM6SF1, AIF1,
HSD3B2, NIPSNAP3B, TEX13B, MAP2K6, LOC100130331, SIGLEC7, CACNG3, COQ6, LORICRIN, ORC4, CDSN, C1orf174, DSC1, BOLA1, PDCD6, DTYMK, NDUFAB1, ATP6V1D, ATOH1, WNT8B, DPF3, ABCA4, RPS21, HOPX, NUTF2,
EAF2, CHP2, PPCS, DSG1, C11orf21, MREG, GRIN2C, TTC22, RBMS2, CENPX, ATP5PD, RBX1, GUCY1A1, ZBTB44, GPR52, NDUFB3, LSM4, NDUFAF4, CTSC, MADCAM1, OSGEPL1, PRIM1, LY6G6C, NDUFB5, COX5B,
PXMP2, WASHC3, GABRA1, RGS1, MRPS15, TLR5, BIN2, MCOLN3, ITGB1BP1, SPIN2A, MDH1, CNR2, CHST5, RWDD1, LYZ, SNRPN, OR7C2, OR5I1, UQCR11, TBX10, LGALSL, SF3B5, KLF5, SLC5A7, TMLHE,
PSMB7, ADH5, ABCA12, TNFRSF11A, ATP5PO, MRPS22, NDUFA6, TMEM268, MRPL9, NUP37, POLE2, DHRS7, SCNN1G, RB1, RAB40AL, FASTKD3, ADTRP, RENBP, SNX29, FRAS1, NPY6RP, CTSE, BEST2, CLCA1, CHPT1,
PTGS1, NDUFC1, EN2, DNASE1L3, PCDH7, MUC4, TOMM22, TXN, PGLYRP4, ING4, EVI2A, SLC6A14, KLHL29, LILRA4, SNRPD2, CD1A, HHEX, MRPL22, SLC5A4, WRNIP1, CASQ1, PSMD14, RALGPS2, MOB3B, ARF4,
GEMIN6, RIMS2, C1orf50, NFU1, RNF115, ERI2, EOLA2-DT, CD207, NEURL1, NR2E1, VPS53, MS4A6A, DDT, CDKL3, LY96, CENPU, PTRH2, SSX3, COA3, THUMPD2, RPL26L1, MNDA, MC5R, MRPS7, CASP1,
HLA-DRB1, CD1B, MRPS11, MYOC, TFB1M, ABHD11, AMZ2, C1orf54, OLA1, ATP5MJ, EMC8, NXT1, CNGB3, TIMM8B, SPINT3, FGF23, COPS4, MRPL42, DCHS2, TIMM9, TPSG1, DNAJC7, FERMT1, NDST4, HAT1,
HDAC2, MED31, OTUB2, ITGAM, VIPR2, LSM7, HTR1E, SKIC8, RFTN1, MRPL57, C19orf53, TYR, HYDIN, SMIM8, SGPP1, SSX7, HOXB7, GTF2A2, OR52A1, N4BP2L1, THOC7, SMPD2
